Organism: Homo sapiens
Source: Enrichr library LINCS L1000 Chem Pert
Set type: genes differentially expressed after treatment with a drug or compound
Resource: https://clue.io/

Up-regulated or higher (58):
ALDH9A1, ALDOA, AQP1, ARMH3, ASB4, ATP8B2, BAX, BAZ2A, CCL2, CCR9, CDC25B, CDC42EP4, CES1P1, CHN1, CLEC1B, COL4A3, DCLK1, DMWD, DYNLL1, EIF3G, EPS8, ERG28, FASTKD5, FGFR3, GTF2H2B,
GYG2, HNRNPH2, HSPG2, IGHM, IL15, IL16, IPO9, ITGBL1, JPT2, KDELR2, KLHL9, ODAD2, PAFAH1B3, PMP22, PREPL, PRKX, SIRT3, SPRED2, STC1, TANC2, TAPBPL, TCF12, TCP11L1, TEAD3, TMCO1,
TP53BP2, TRPM3, ZNF783, ZNF787, ZNHIT2, ZNHIT3, ZNHIT6, ZRSR2

Down-regulated or lower (32):
ABHD5, ADCY2, AMOT, APOC4, ARHGAP25, ASGR2, ATP6V0D1, BCR, BLK, BRD4, CDC40, CPNE6, CYP3A43, DCAF7, DIAPH1, DNPH1, ECPAS, FNDC11, GABRR2, GAPDH, IL22RA1, KCNMA1, KIAA0319L, LINC00588, MCTP1,
MTNAP1, NAV2, POLB, PPP1R17, RECK, TNFRSF25, ZNF329

Gene list: CPC016 SKB 24H-ro 60-0175-10.0
